CAMK2D knockdown 96h HA1E
Homo sapiens, Enrichr library L1000 Kinase and GPCR Perturbations

Set type: genes differentially expressed after knockdown, knockout, mutation or overexpression of the named gene
Resource: https://clue.io/

Up-regulated or higher (300):
KHDRBS2 CLPX VPS37A CYP2W1 MMP15 GRIN2B KRT83 PPP4R2 SEC14L5 ERBB3 ASCL3 ARHGAP15 CCDC85B SIGLEC6 MYL10 PAX4 CD101 LLPH HNRNPH2 PPP2R3B TMC7 PTPN1 KLHL29 CDC5L RALGDS
ZNF668 LOC100130741 FOXL1 PCDH12 ATP4A ABCC9 CYP2A7P1 CYP2B7P IFNA6 OR2C1 SLITRK3 KLF7 EPS15L1 NKX2-5 TF EMILIN1 ZNF415 THPO IFNA4 PDXDC1 ZNF224 ZNF442 GPHN RNF144A HADH
ZBTB43 NCKAP1 KLRA1P DCSTAMP VPS45 LOC157627 ECEL1 ACTL6B CRADD PTGS1 MRNIP FCER1G KCNG1 EIF3D FBXW4 TAF2 HERC2P3 SMAD4 CD96 GPR63 C1QL1 GATC GEMIN7 UGDH HSP90B1
NPHP4 MC5R SAG INSRR CASS4 HEY1 NDST2 SH3BGR PCSK1N MXI1 EMILIN2 WDR19 FBXL18 SNRPD3 PEX19 THOC2 UBTF NT5C NR6A1 GPR50 SLC1A7 MYOM1 DRD3 CDON CDKL3
NOD1 MYF5 NCAM2 HOXB3 AMELY FABP2 UBE3A CAT RAB35 EXOC5 ZFHX2 CDK1 COL6A1 RPA4 UBR5 ARHGEF6 DESI2 CSH1 SLC4A7 NUDT3 WNT1 L3MBTL1 FBXO40 IL1RAPL2 AKAP8
FLT1 CSHL1 ACBD3 SCIN FHL5 LOC400084 STAB2 DOHH KIAA0509 RADX TLE1 SENP7 SIRT5 PICALM LCAT LOC100288594 AP3B1 PON1 FZD9 GPR21 VANGL1 ANGPT2 WDR70 KATNIP TAOK1
ETV3 PTCD2 NOL7 SRRT RTL10 TTC12 CADM3 UBE2I UNC5C CACNB2 RNF32 MAU2 EPHA1 GNAO1 SIX5 SGSM2 SIGMAR1 ANKZF1 CDH7 MASP1 TAF5 DHX15 GUF1 AVIL HAL
ZNF33B CALCR ZBTB7A TNFRSF10D CD300C BMP3 CD68 AOC4P GAD2 ZNF79 SLC35E2B ZC3H7A MYO5A NFKBIE BPTF CRCP RFC5 XCL1 LPL RLBP1 TACR1 EXTL2 PDYN OPRK1 ADAT1
AFF3 DYRK1A B9D1 FUT4 SIDT1 JADE2 HCG4B RAB33A PBX2 GBX2 PCDHA10 PLAAT2 CHST5 SAFB SEMA6C IL9R GTF2E2 HS1BP3 RXRG BAMBI ABCA11P IFNW1 PRDM11 PATJ LRRC1
LONRF3 ESM1 ZFPL1 SRRM2 SLITRK2 CLDN9 CNOT4 SIGLEC7 ERI2 SLC16A8 KXD1 APPL2 PPP1R13B B4GALT3 PHLPP2 MPI SYNJ1 FOXO4 LYRM9 MBTPS2 RSL1D1 PNPLA2 NPC1 SMAD9 DCX
SOX12 COL3A1 HIC1 PXN DBF4B ADAMTS13 CCDC69 ARMH3 PRL LMX1B ALPK1 MKRN3 P2RX7 C3orf36 DAO NAA40 APOC1 VSX1 BRD2 KIF22 MYL12A CDC25C ALDOC PRUNE1 HHLA2
ERN2 VPS9D1 USP27X NPAP1 CNGB3 TRPV6 PARVB ACACB DAPP1 DAPK2 ZNF778 MON2 RUNX2 RNF8 OR2W1 PSME4 PPP2CB SRR ACSM1 PARD6A NFAT5 PPY2P SLC39A9 MMP13 TAOK3

Down-regulated or lower (300):
ABCB4, ABCC4, ACSF2, ADAM9, ADAMTSL4, ADI1, ADM, AFDN-DT, AMIGO2, ANAPC13, ANXA11, APIP, APLNR, APOL2, ARF4, ASB1, ASIC3, ATG4B, ATP2C1, ATP6AP1, ATP6V0E1, BDH1, BFSP2, BICD2, BIRC5,
BMP8B, BPNT2, BRCC3, BRS3, BTD, BUB1, C11orf24, CACNG1, CAMK2G, CAPN2, CASP4, CCDC9, CD44, CD46, CDC25B, CEP162, CEP250, CHMP4A, CKS1B, CLASP1, CLCA2, CNTNAP3B, COPB2, COPS6, CORO1B,
CPS1-IT1, CSTA, CXCL8, CYCS, CYP3A4, DALRD3, DAPK3, DAZAP2, DCBLD2, DCTN2, DDX23, DEPDC5, DIABLO, DIS3, DISC1, DNAJA4, DNAJC11, DNASE1L1, DNM1, DNPEP, DNTTIP2, EEF1G, EHBP1L1, EIF5B, ELOA,
ENGASE, ERCC3, ERG28, ERO1A, ESRRA, EVPL, F13B, FGF17, FLNC, FOSL1, FOSL2, FUT6, FZR1, GAR1, GDAP1L1, GNAT2, GPATCH4, GPR107, GPT, GSTT4, GTF2F1, GUK1, GYS1, GZMM, H2BC13,
H2BC6, H2BC7, HEXIM1, HMOX2, HNF1B, HOXA7, HSPA4, HTR1F, IFNA2, IGF1, IL16, IL21R, ILKAP, JAK3, KDSR, KIAA0586, KIF5A, KLF8, KLHL1, KLHL24, KMT2D, KRTAP5-9, LASP1, LDHB, LGALS3BP,
LHB, LINC00574, LINC01711, LOC440792, LOC92249, LPCAT3, LPP, LRP10, LSM12, MAFB, MAFF, MAP3K4, MARK4, MAZ, MBD3, MEIS3P1, MGLL, MGST2, MKI67, MMP7, MRE11, MRPL28, MRPL39, MRPL52, MTMR8,
MTNR1B, MXD3, NCAPG2, NCBP3, NDUFA13, NDUFA8, NEK7, NELFE, NIF3L1, NOL4, NPRL2, NQO2, NUDC, NUFIP1, NXPH4, OAZ3, ORMDL2, OTOF, OXCT1, PAQR6, PCBP2, PCBP4, PDK3, PDS5B, PEX16,
PFKFB4, PIGC, PIGP, PIP4K2C, PITPNA, PKD1, PLCH1, PLEKHM2, PLXNA3, PLXNC1, PMS2P3, POLR2J4, POLR3D, POM121, PPIEL, PPME1, PRCP, PRKCA, PRR13, PRR34, PTER, QSOX1, RAB3GAP1, RAB4A, RAB5A,
RABAC1, RAD54L2, RBMX2, RBPJL, RERE, RND3, RNF2, ROS1, RPAIN, RPL11, RPL14, RPL19, RPL3, RPL35A, RPL4, RPS6, RSPH6A, SCAF8, SCLY, SCN1B, SDC1, SDF4, SELL, SEMA3D, SF3A2,
SGCB, SLC10A3, SLC15A2, SLC25A20, SLC25A44, SLC38A1, SLC52A2, SLC67A2, SLC7A6, SLC9A5, SMAD2, SNAPC3, SNTG2, SOCS7, SORBS3, SPRR3, SPTAN1, SREBF2, SRRM1, ST8SIA2, STAM2, STAT5B, STK25, STMN1, STUB1,
SUGP1, SUPT6H, SYNC, TBL1Y, TBPL1, TGOLN2, THADA, TIPIN, TLE5, TM4SF1, TM9SF3, TMEM115, TMEM147, TMEM214, TMX1, TMX4, TNFAIP2, TNIP3, TP53I3, TPRKB, TRAF3, TRAP1, TSPO, TTLL5, TTPA,
TUBA4A, TUSC3, TYMS, UBL4A, UNC45A, UPK2, UQCR10, USP34, USP8, UTP25, WDR43, WDR44, WWC3, XPO4, YIPF1, YWHAQ, ZBTB32, ZC2HC1C, ZC3H13, ZCCHC4, ZFAND3, ZNF253, ZNF324, ZNF544, ZWINT
